Organism: Homo sapiens
Source: ChEA3 benchmark signatures
Content: genes that go down after a single transcription factor is knocked out, knocked down or overexpressed (GEO study)

Genes (306):
ABHD3, ACADM, ACTL6A, ACYP1, ADD3, AICDA, AIM2, ALYREF, AMFR, ANKRD36BP2, ANP32B, ARHGEF18, ARPC2, ASNS, ATF4, ATP2B1, BACH2, BASP1, BAZ1A, BCL6, BLNK, BLOC1S6, BRI3BP, BUB1B, C1D,
C1QBP, C2CD5, CALM2, CBX3, CCDC152, CCNA2, CCNB1, CCT2, CDK1, CENPK, CETN3, CKS1B, CLIC4, CMBL, COPS5, COX7A2, CT45A3, CTPS1, CXCR4, DAAM1, DAPL1, DBF4, DCAF12, DCAF6, DCK,
DDX21, DDX5, DEK, DERA, DMTF1, DNAJA1, DNMT1, DPM1, DTX1, EDEM1, EEF1A1, EIF1AX, EIF1AY, EIF2AK3, EIF3CL, EIF4A1, EIF4G2, ELF1, ELL3, EMB, EML6, ENO1, EZH2, EZR, FAR1,
FAR2P2, FBP1, FCRLA, FOXP1, GADD45A, GAPDH, GARS1, GEN1, GPR183, GTF2H3, GTSF1, H2AZ1, H2AZ2, H4C3, HIF1A, HIRA, HMCES, HMGB1, HMGN2, HMMR, HNRNPA0, HNRNPA2B1, HNRNPAB, HNRNPH3, HNRNPK,
HNRNPR, HNRNPU, HSBP1, HSP90AA1, HSP90AB1, HSPA5, HSPA8, HSPD1, HSPE1, IARS1, IFI16, IL7R, ILF2, IMP4, IMPA1, IRAG2, IRF8, JCHAIN, KARS1, KHDC4, KIF18B, KPNA2, LARP1, LBR, LDHA,
LMNB1, LUZP6, MAD2L1, MALAT1, MAT2A, MBNL1, MCUB, MEIS2, METAP1, METAP2, MICU2, MLH1, MME, MPLKIP, MRFAP1, MT-ATP6, MT-CO1, MT-CO2, MT-CO3, MT-ND2, MT-ND3, MT-ND4, MT-ND6, MYBL1, NAA50,
NACA, NACA4P, NAPSB, NBPF14, NBPF15, NBPF9, NCAPD2, NEAT1, NOL9, NPIPB5, NUSAP1, ODC1, OGT, ORC6, PABIR2, PABPC1, PABPC3, PBK, PCNA, PDCD10, PELI1, PFAS, PGF, PKD1P1, PLAC8,
PMAIP1, PNN, POLR2K, POU2AF1, PPP1CA, PPP1CC, PRKACB, PRKAR2B, PRKDC, PRR11, PSAT1, PSMA4, PSMB3, PSMC3, PSMG1, PSMG2, PTGES3, PTMAP5, PTP4A2, RACGAP1, RAD21, RAD51AP1, RAN, RAP1A, RAP1B,
RASEF, RASSF6, RBBP7, REV3L, RGS13, RNPS1, RPL11, RPL13A, RPL18, RPL18AP3, RPL21, RPL26, RPL34, RPL36A, RPL37, RPL7A, RPLP0, RPS11, RPS15, RPS20, RPS23, RPS25, RPS26, RPS29, RPS3,
RPS5, RPSA, RRM2, RRM2B, RRP1B, RRS1, RSL24D1, RUBCNL, RUMY4, SACK1D, SACM1L, SERBP1, SET, SETP4, SFPQ, SH3BP5, SH3TC1, SHCBP1, SLBP, SLC25A32, SLC38A2, SLC5A3, SLC7A5, SMAD1, SMC4,
SMG1, SMNDC1, SNHG1, SNX5, SOD1, SPCS3, SRSF1, SRSF11, SRSF7, SSBP1, SSRP1, STAP1, STARD7, STIP1, STRBP, STT3A, TAF1D, TBL1XR1, TCEA1, TCERG1, TCF4, TCL1B, TFDP2, THAP9-AS1, TMED2,
TMED8, TMEM123, TMEM243, TOP2B, TPD52, TPX2, TRIM22, TUBA1B, TUBA1C, TUBA4A, TUBB, TUBB4B, TUBB6, UBB, UBE2D3, UBE2J1, UBE2S, UCHL3, UHRF2, USP1, WEE1, WIPF1, XPOT, YBX1, YWHAQ,
ZC3H12D, ZCCHC7, ZNF106, ZNF721, ZNG1A, ZNG1F

Experiment: FOXP1 OE HUMAN GSE51382 CREEDSID GENE 1434 DOWN
